sodium-nitrite
Homo sapiens, Harmonizome dataset LINCS L1000 CMAP Chemical Perturbation Consensus Signatures

Set type: small molecule perturbation
Association: gene-small molecule associations by differential expression of gene following small molecule perturbation
Measurement: gene expression by L1000 assay

Increased expression (1):
GPATCH8

Decreased expression (6):
- TIAM1 (TIAM Rac1 associated GEF 1)
- ST6GALNAC2 (ST6 N-acetylgalactosaminide alpha-2,6-sialyltransferase 2)
- PCNA (proliferating cell nuclear antigen)
- TBP (TATA-box binding protein)
- ADH5 (alcohol dehydrogenase 5 (class III), chi polypeptide)
- MRPS2 (mitochondrial ribosomal protein S2)
